# Plasmodium chabaudi_mouse_white blood cells (WBCs) from spleen_GDS2524_microbe:187

Organism: Mus musculus
Source: Enrichr library Microbe Perturbations from GEO
Set type: genes differentially expressed after infection
Resource: http://www.ncbi.nlm.nih.gov/geo/

Up-regulated or higher (346):
P4hb, Snrpd2, Csnk2b, Rbbp7, H2-Q6, LOC100504949, Tkt, Cct5, Psme1, Dek, Fcgr4, Eif3g, Cox6a1, Gm2710, Kpna2, Cct2, Cox6b1, Nme2, Irgm1, Gm16374, Psmd2, Gzma, Cox7a2, Eef1g, Ndufv2,
H2-T23, Banf1, Aldoa, Hsp90aa1, Sdhd, Psmb2, Psmc2, U2af1, Ptpn22, Tipin, Hmgb3, Bsg, Srgn, Ctsz, Atp5f1a, Prdx1, Fen1, Rpl27a, Npc2, Ccl5, AW112010, Cdk2ap1, Mad2l1, Nutf2, Lrrc59,
AU020206, Coxfa4, Eif3k, Ccnb2, Hmgb1, Rps17, Atp5f1c, Ngp, Serpina3g, Tnfrsf4, Gmnn, Edem1, Eif3i, Cks1b, Hmbs, Psma3, Cxcr3, Anp32b, Ighg, Cndp2, Rpl3, Hint1, Hnrnpab, Rbm3, Pclaf,
Mcm5, Cstb, Sec61b, Igtp, Rrm2, Rpl35, Rpl41, Lgmn, Tcl1b3, Rps3, Ndufb9, Ube2c, Snrpc, Eif4h, Pnp, Ctsb, Ube2s, Rexo2, Gm8225, Morf4l2, Rpl28, Fabp5, Ifitm2, Pebp1, Naca,
Hsp90ab1, Gbp2, Mrpl12, Hsp90b1, Snrpe, Creld2, Ranbp1, Ndufa8, Rps2, Npm1, Fcgr2b, Saa3, Psmd8, Ccna2, Psmb3, Snrpg, Set, Fcer1g, Rpl14, Eif4a1, Erh, C1qtnf12, Eif3b, LOC100503055, Phf5a,
Ctsd, Hmox1, Rps18-ps6, Cdk1, Hmga1b, Tpi1, Impdh2, Akr1a1, Nhp2, Psmb8, Chil3, Psma7, Tgtp1, Irf1, Tk1, Rps27l, Ppm1g, Cycs, Prmt1, Tma7, Gzmk, Rpl4, Gapdh, S100a8, Ndufc2,
Spcs1, Vdac2, Eif6, Rps26, Stmn1, Rilpl2, Tcp1, Gpx1, Rpsa, Tuba1b, Atp5pf, Ly6c1, Ca1, Ighg1, Gm11847, Rpl6, Gbp7, Psmb7, Ctsc, Pnp2, Psmd6, Eif5a, Sec61g, Gzmb, Atp6v0c,
Atp5me, Cct6a, Lilrb4a, H2ac23, Mcm7, Tomm5, Nudt21, Eif3e, Ctse, Sdhb, Uqcrb, Ppia, Rrm1, Srm, Atp5pb, Ppib, Ran, Sub1, Lsm4, Mki67, H2az1, Picalm, Cox8a, Ifitm3, Mt1,
Gm10709, Gm10221, Got2, Phgdh, Ahsp, Plin2, Plac8, Rps27a, Tomm20, Uqcr11, Slc25a3, Sod2, Fth1, Hspd1, Ly6a, Xbp1, Hmgb2, Selenoh, Vamp8, Ddx39a, Nop10, Odc1, Arpc3, Ndufb7, Sec11c,
Cks2, Etfb, Lgals1, Nucleolin, Top2a, Psma2, Rtraf, Atp5mf, Slbp, Cxcl9, Nme1, Ighg3, Vcp, Mpeg1, Ifi47, Eno1b, Psma5, Uqcrfs1, Pla2g7, Socs3, Timm23, Mif, Eef2, Ptpn1, Chchd2,
Gars1, Ddit4, Psmb9, Ca2, Mcm6, Ifi205, Esd, Slpi, Ybx3, Gpi1, Ldha, Birc5, Cyc1, Cox5b, Tgfbi, Rab5if, Prdx2, Pabpc4, Aprt, Blvrb, Rpl36al, Ssr3, C1qbp, Pfn1, Ermap,
Jchain, Psma4, Mdh2, Hprt1, Cox4i1, Gm10269, Ftl1, Atp5f1b, Mt2, Ighm, Paics, Gm12508, Ptma, Slc25a5, Psmc3, Lap3, Ndufa1, Lgals3, Atp5mc3, Tmem14c, Cox6c, Rpl7a, Pdia3, Psmb6, Pgam1,
Cdc20, Psmb5, GM3601, Ppa1, Pomp, Ndufb8, Alyref, Ybx1, Polr2l, Phb2, Hmgn2-ps1, Eif3f, Actg1, Slfn2, Snrnp27, Pcna, S100a9, Lgals9, Rpl8, Atp5mc1, Iigp1, Manf, Psmd14, Txn1, Ftl2-ps,
Ctla4, Igkv8-30, Igkv12-46, Rpl24, Bud31, Calr, Tmed2, Rpn1, Hspe1, Psmb4, Snhg6, Chchd2l2, Tubb5, Cenpa, Pgk1, Ostc, Gm4076, Cox5a, Vdac1, Pkm, Eif3d

Down-regulated or lower (254):
Cotl1, Snx2, Tprg1l, Cd24a, S1pr4, Rnf167, Selplg, Dusp2, Dusp1, Fcer2a, Lyz2, Rpl36, Dgka, Ppdpf, LOC630855, Ptprcap, Neat1, Ets1, H3f3b, Gm10335, Hnrnph1, Rpl23a, Cr2, Cd79a, Eif1,
Cd22, Ccr7, Eif4a2, Arhgap45, Pten, Ccm2, Gimap3, Rps19, Rpl7, Rgs2, Tpm4, Cytip, Ncf4, Junb, Nfkbia, Nr4a1, Mcl1, Igh-VJ558, Ccnl2, Gm10268, H2-Ob, Add1, Hck, Cd72, Grcc10,
Rac2, Cbfb, Eef1a1, Dnaja1, Ddx5, Egr1, Rps4x, Shisa5, Fcrla, Ubc, Actb, Rpl26, Arhgef18, Cd19, Hbb-b1, Cd2, H1f2, Psenen, Ap1b1, Icam2, Gm6788, Csk, Myo1g, Sun2, Fosb,
Smarcd2, Srsf5, Clk1, Rpl35a, Rpl12, Ralgps2, LOC433053, Rpl21, Arhgap4, Rbm5, Gimap1, H3f5, Rps9, Ier5, Ppp1r15a, Zbtb18, Flna, Fam111a, Napsa, Ifi209, Sell, Ccnl1, Nckap1l, Sh3bgrl3, Rps16-ps2,
Limd2, Ankrd44, Gpbp1, S100a10, Pxk, H2-DMb2, Ier2, Ero1a, Scd1, Tmsb10, Dnajc7, Lsp1, Rcsd1, Rgl2, Rps6-ps4, Rps7, Rps14, Nxf1, Rasa3, Bach2, Itgb7, Paip2, Sptan1, Rpl37a, Spib,
Tpt1, Rpl39, Mycbp2, Morf4l1-ps1, Lck, Sash3, Ptp4a3, Adgre5, 3930401B19Rik, Coro1a, Ltb, Esyt1, H2-Aa, Arhgdib, Unc93b1, Fau, Cnn2, Cd48, Gm12481, Crip1, Tnfrsf13c, Rgs14, Prkcb, Mndal, Capg,
Rasgrp2, Gm5805, Evl, Lcp1, Jak1, Map4k2, Tec, Xlr4c, Rps27rt, BC094435, Zfp36, Ddx17, Jund, Foxp1, Rps15a, Il16, Ppm1m, Lyl1, Ypel3, Stk10, Trim30a, Cd74, Ptpn6, Rpl17-ps10, Gdi1,
Cd37, Tnfrsf13b, Rps3a1, Zfand6, Retreg1, Rhob, Tmsb4x, Stk38, Cnp, Smim14, Zfp36l1, Dennd4b, Dynll1, Emp3, Swap70, Rps24, Cd53, H2-Ab1, Ripor2, Gm20559, Add3, Crlf3, Rpl17-ps9, Rsrp1, Blk,
Fos, Dock2, Tuba1a, Btg2, Rbm39, Mob1a, Arhgef1, Vasp, Cd79b, Cdc42, Msn, LOC665506, Stk17b, Trav9d-3, Hvcn1, Btg1, Sirt7, Cnn3, Ms4a6b, Dnajb9, Macf1, Ly6d, S1pr1, Cd55, Ly86,
H3f3a, H2-Eb1, Klf2, Cd52, Ptprc, Serp1, Plekha2, Gimap6, Rps29, Hba-a2, Dtx1, Selenop, Gramd1a, Smad4, Kat6a, Mbnl1, Vpreb3, Ms4a1, Rabac1, Il2rg, Ablim1, LOC381765, Rpl9, Iqgap1, Plcg2,
Saraf, Mylip, Gga2, Rplp2

Study: GDS2524
